# CRCGN011_HEPG2_24H:I03

Organism: Homo sapiens
Source: Harmonizome dataset Carcinogenome Chemical Perturbation Carcinogenicity Signatures
Set type: small molecule perturbation
Association: gene-small molecule perturbation associations by differential expression of gene following small molecule perturbation
Measurement: gene expression by L1000 assay

methapyrilene 5.2 um perturbation at 24 h in HEPG2 (Carcinogenome)

Increased expression (65):
GSTZ1 STAP2 UBQLN2 PPARG CARMIL1 PEX11A AMDHD2 CYCS PRR15L TLR4 WDTC1 COL11A1 SNX7 PCDHB11 SP3 IKBKE JADE2 TIAM1 GPER1 RASSF7 ANGPTL4 TTC33 TCF20 MZB1 PMM2
ZC4H2 DIPK1A GPATCH8 TNFRSF17 POLE2 GNG12 CST4 CENPQ CCNF SUB1 TMEM106B DMXL1 KIF4A PSMD10 TPD52L2 CEP55 UST EMP3 BLTP3B GALR3 KCTD5 TENT4A VPS4B EDN2 LMBRD1
L1TD1 BCL2L14 MEP1B LGALS4 AADAC TECR PAOX KRT20 CLPX CRELD2 TCTN2 HAS2 TFF3 CHMP1A PIBF1

Decreased expression (98):
DNM1L, ADI1, GNAS, GDF15, COG7, PECR, NT5DC2, ITGAE, LDHD, LAP3, LRPAP1, TRIB3, RPIA, MAP7, EIF5, OXA1L, DNAJA3, YARS2, ZNF652, RAB5IF, HAUS3, ZNF276, UBFD1, PRPF4, NCALD,
SMARCAL1, RMDN3, STX18, RNF125, HTD2, ITGB1BP1, MAP4K4, NGRN, FOS, GTF2H3, CCNB2, RALA, MAEA, MED28, AVEN, METTL9, DYSF, TRMT2B, NFATC2IP, CLSTN3, PLEKHJ1, ASB8, LMO2, IFT22, SNX3,
GPS1, RPL27A, GLRX5, SUOX, MITF, POLR3E, TSPYL4, POLR3F, MYH10, LDHB, MTA1, LMAN2L, LOC128125814, MSTO1, HERC2, PRKRIP1, EDC3, DCAF16, DHX38, RSRP1, FAM107A, USP39, PDSS2, MEIS1, NTM,
AGPAT3, LYRM9, CIAO1, CLPB, UBE2NL, RFXANK, SLC44A1, RPS11, MYL6B, RSRC2, GAK, PCNT, A2M, PCK2, PPM1G, UPF1, HMBOX1, ASB7, CDV3, DUS1L, FLCN, HOXB2, ATPAF2
